# CPC016 SKB 24H-n-desmethylclozapine-10.0

Organism: Homo sapiens
Source: Enrichr library LINCS L1000 Chem Pert
Set type: genes differentially expressed after treatment with a drug or compound
Resource: https://clue.io/

Up-regulated or higher (40):
- PIP (prolactin induced protein)
- OCEL1 (occludin/ELL domain containing 1)
- IKZF1 (IKAROS family zinc finger 1)
- ORC1 (origin recognition complex subunit 1)
- HTR5A (5-hydroxytryptamine receptor 5A)
- KCND3 (potassium voltage-gated channel subfamily D member 3)
- EPB41L1 (erythrocyte membrane protein band 4.1 like 1)
- NOTCH1 (notch receptor 1)
- PTPN21 (protein tyrosine phosphatase non-receptor type 21)
- BLTP1 (bridge-like lipid transfer protein family member 1)
- HMOX1 (heme oxygenase 1)
- NCR3 (natural cytotoxicity triggering receptor 3)
- PLCE1 (phospholipase C epsilon 1)
- TP53BP2 (tumor protein p53 binding protein 2)
- PAX4 (paired box 4)
- CAD (carbamoyl-phosphate synthetase 2, aspartate transcarbamylase, and dihydroorotase)
- PIP4K2A (phosphatidylinositol-5-phosphate 4-kinase type 2 alpha)
- KCNK15 (potassium two pore domain channel subfamily K member 15)
- INHBE (inhibin subunit beta E)
- CDH3 (cadherin 3)
- PLPP3 (phospholipid phosphatase 3)
- PHKA1 (phosphorylase kinase regulatory subunit alpha 1)
- NPM1 (nucleophosmin 1)
- ALG8 (ALG8 alpha-1,3-glucosyltransferase)
- CDK5R1 (cyclin dependent kinase 5 regulatory subunit 1)
- CPNE6 (copine 6)
- FERMT2 (FERM domain containing kindlin 2)
- HUNK (hormonally up-regulated Neu-associated kinase)
- PTMA (prothymosin alpha)
- MVB12B (multivesicular body subunit 12B)
- KDM4A (lysine demethylase 4A)
- COPS7B (COP9 signalosome subunit 7B)
- HUS1 (HUS1 checkpoint clamp component)
- IGHMBP2 (immunoglobulin mu DNA binding protein 2)
- EIF4EBP1 (eukaryotic translation initiation factor 4E binding protein 1)
- CCND1 (cyclin D1)
- MAP2K2 (mitogen-activated protein kinase kinase 2)
- NR4A2 (nuclear receptor subfamily 4 group A member 2)
- GSAP (gamma-secretase activating protein)
- CPOX (coproporphyrinogen oxidase)

Down-regulated or lower (47):
CDKN2D, CYLD, NTRK2, DDX49, FGA, BCR, DHRS2, ATP1B2, DOK4, DSCR4, ADM, AKAP13, COL8A1, COL6A1, ATXN7L1, LINC00588, COPZ2, BLK, FAM234B, CTNNA1, NOP14-AS1, CIB2, EEF1D, CLDN7, BRD4,
CCL18, CCDC25, ADAM28, HHEX, E2F4, PSMC6, ANKRD12, ESRRA, DEPDC5, SATB1, ASGR2, SMYD3, ASH1L, APEH, CORO1A, CHD7, COMMD4, CDKN1A, PVRIG, DHX29, KLHL21, ADGRB3
